# Snca KO mouse GSE19534 sample 471

Organism: Mus musculus
Source: Enrichr library Gene Perturbations from GEO
Set type: genes differentially expressed after knockdown, knockout, mutation or overexpression of the named gene
Resource: http://www.ncbi.nlm.nih.gov/geo/

Up-regulated or higher (330):
0710001D07Rik, 1110008E08Rik, 1700091H14Rik, 2200002D01Rik, 2810408I11Rik, 3110001I22RIK, 4632428C04Rik, 4930406D14Rik, 4930474N05Rik, 4930488B22Rik, 4930505M18Rik, 4930519A11Rik, 4930533N22Rik, 4933406J09Rik, 5330411J11Rik, 5730411F24Rik, 5830405M20Rik, 9430027B09Rik, 9630013K17Rik, A630014C17Rik, AA416453, Acy3, Agt, AI043046, AI467606,
Akr1b8, Aldh1a2, Alox5ap, Alyref2, Ankrd37, Anxa3, Dao, Apold1, Arhgdig, Asgr2, Atg101, Atoh1, AU020206, AW112010, B230208B08Rik, Bag3, Banf2, Bank1, BB319198, Bmpr1b, Brip1os, Bst2, Bvht, C1ql1, C330006P03Rik,
C530020B09Rik, C76872, Cabp7, Calhm5, Ccdc3, Ccl12, Ccn2, Cd209d, Cd34, Cd52, Cd74, Cdc50b, Cdkn1a, Ch25h, Cldn5, Clec3b, Clec7a, Clmb, Cnmd, Cntn4, Col15a1, Col16a1, Col4a1, Col4a2, Cp,
Crip2, Ctla2a, Cxcl13, Cxcr3, Cxcr4, Cyyr1, D2Ertd282e, D7Ertd316e, Dcpp1, Dcpp2, Depp1, Dguok, Dlg2, Doc2g, Dpm3, Dusp1, Dvl3, Dysf, E430024C06RIK, Ecel1, Egfl8, Ehbp1l1, Emcn, Emp3, Engase,
Enpep, Erdr1x, Esam, Eva1a, F13a1, Fam110d, Fam216b, Fam246a, Fbxo16, Filip1l, Flt1, Fmod, Fos, Fosl2, Foxc2, Frmpd1, Fxyd5, Gbp2, Gbp2b, Gbp3, Gbp7, Gdpgp1, Gimap8, Glo1, Gm10482,
Gm10700, Gm11627, Gm11783, Gm14133, Gm15085, Gm17399, Gm19277, Gm2192, GM3620, Gm5547, Gm6756, Gm7334, GM9461, Gpr61, Gramd2b, Gstm2, Gvin1, H2-Aa, H2-T23, H2bc23, Hmgb3, Hmgcs2, Hspa1b, Hspb1, Hyal1,
Hycc1, Icam2, Ier2, Ier5l, Ifi202b, Ifi27l2a, Ifi35, Ifi44, Ifi47, Ifih1, Ifit1, Ifit2, Ifit3, Ifitm1, Ifitm2, Ifitm3, Igkv6-23, Igtp, Iigp1, Ikzf1, Il22, Il31ra, Inppl1, Irf7, Irf9,
Irgm1, Irgm2, Isg15, Isg20, Itih2, Jcad, Kazald1, Kcnk3, Klf2, Klkb1, Klra18, Krt36, Lama1, Lamb2, Lancl3, Lcn2, Lgals3, Lgals3bp, Lgals9, Lhpp, Lipt1, LOC100038947, LOC100040645, LOC100503611, LOC102640815,
LOC553093, Lrrn4, Lrg1, Lst1, Ltb, Lum, Ly6a, Ly6c1, Ly6h, Lyz2, Mboat4, Mgp, Mir17hg, Mt3, Psap, Mtrf1l, Mvp, Nmi, Nat8, Nelfe, Net1, Nfil3, Nnat, Npas4, Nr4a1,
Ntrk1, Nupr1, Oasl2, Ogn, Olfm2, Olfml2b, Or5p57, P2ry14, Parp9, Pbp2, Pcsk1, Pecam1, Pglyrp1, Pgm5, Phgdh, Pole4, Ppil6, Prl2c2, Prr5, Pgf, Ptgs2, Ramp3, Rdh7, Rep15, Rhoj,
Rimbp2, Rlbp1, Rnase4, Rnd3, Rnf125, Rsad2, Rtl5, Rtp4, S100a11, S100a6, Sdf2l1, Sema4c, Serpind1, Spp1, Six2, Slc17a6, Slc1a7, Slc22a30, Slc22a6, Slc25a31, Slc30a10, Slc38a5, Slc41a3, Slc5a1, Slc5a4a,
Slc6a13, Slc6a20a, Smco1, Smim45, Sncaip, Snorc, Spdef, Spryd3, Srgn, Stab1, Swsap1, Syce2, Taf11, Tagln, Tdpoz1, Tgfbi, Tgm2, Tgtp1, Thbd, Thbs3, Tie1, Tigd2, Tinagl1, Tjp3, Tlnrd1,
Tmem119, Tmem120a, Tmem252, Tmem269, Tnfsf13, Tpte, Triap1, Trim25, Trim30a, Trim40, Trpa1, Tspo, Ttc23, Tubb2a-ps2, Usp18, Vstm4, Vtn, Vwa1, Vwf, Wdr54, Wdr89, Wfdc1, Wnt2b, Wnt4, Xaf1,
Zbtb3, Zfp418, Zfp51, Zfp661, Zfp954

Down-regulated or lower (270):
1110006E14RIK, 1300014J16Rik, 1500032P08Rik, 1700113P08Rik, 2610021A01Rik, 2610306M01Rik, 2610319H10Rik, 2810037O22Rik, 2810043O03Rik, 2900027M19Rik, 3100003M19Rik, 3632454L22Rik, 4432414F05Rik, 4632427E13Rik, 4732423E21Rik, 4833441D16Rik, 4930428F12Rik, 4930570G19Rik, 4930578I07Rik, 4932412D23Rik, 4932433N03Rik, 4933411D12Rik, 4933434M16Rik, 5330406M23Rik, 5730458M16Rik,
5830416I19Rik, 5830443J22Rik, 6330415B21Rik, 6330417A16Rik, 6330525I24Rik, 8030445P17Rik, 8430408J09Rik, 8430436C05RIK, 9330121K16Rik, 9330177L23RIK, 9330184L24Rik, 9630010G10Rik, 9630021D06RIK, A030005L19Rik, A330068G13Rik, A530079E22Rik, A630026N12Rik, A930007D18Rik, Acta1, Actn3, Adam28, Adam6b, Adamtsl2, AI426330, AI503316,
AI662501, AI853106, Ampd1, Ap2b1, Aqp1, Arhgef9, Asb14, Asb9, Atp2a1, AU019559, AU023762, AW061096, B3gnt9, B430007K19RIK, BB166591, Bcas2, Bhlhe40, Bicra, Brwd3, Btg1, C130015C19, C130075A20Rik, C130090I23Rik, C730027H18Rik, C77949,
C80120, Ca3, Ca5b, Calml4, Casq1, Catspere2, Ccdc192, Ccdc71, Ccne2, Ccp110, Celf5, Cenpc1, Cep83os, Ciart, Ckm, Ckmt2, Cldn11, Clic6, Cmya5, Cnksr3, Col8a2, Cox8b, Cripto, Cwf19l2, Cyp2d40,
D10Ertd638e, D130051D11Rik, D19Ertd409e, D4Ertd510e, D530037H12Rik, D5Ertd798e, D7Wsu130e, Dact1, Dbp, Defa31, Dgki, Dlx6, Dmrtb1, Dmxl1, Dnase1l2, Duox1, Dzip1l, E130110O22Rik, E230008J23Rik, Ebf4, Ecrg4, Egr4, Elapor1, Elapor2, Eml2,
Eno3, Enpp2, F5, Fam53b, Fbxo11, Fgf21, Flvcr2, Folr1, Foxa1, Foxp1, Frem1, Ftx, Gabrg2, Galr2, Ggcx, Glrb, Gm10501, Gm12108, Gm19719, GM19831, GM19858, GM20120, Gm7420, Gpr176, Grm4,
Gsto1, Hk2, Hlcs, Hmgb1l, Hook1, Htr2c, Igk-V1, Igkc, Il33, Ints6l, Kcne2, Kcnj13, Kctd6, Kl, Klhl40, Klk1b9, LOC100040601, LOC100505087, LOC553090, Lrrc42, Lrrc58, Mab21l2, Mapk1ip1l, Mb, Mid1,
Mindy4, Mir124a-1hg, Mirlet7d, Mmp3, Moxd1, Mxi1, Mybpc2, Myh1, Myh2, Myl1, Mylpf, Myot, Ndnf, Nelfa, Nfu1, Ninj2, Nrap, Nsmaf, Ovgp1, Pappa2, Pcgf6, Pde10a, Pde4d, Phf12, Pipox,
Plpp5, Pnisr, Prdm15, Prkaa1, Prpf39, Ptpn22, Ralgapa2, Rbm39, Pan2, Retsat, Rian, Ripply2, Rmnd5a, Sag, Rp1l1, Rpgr, Rpia, Scarna13, Sema4f, Serpina1c, Sertad4, Sertad4b, Sgk1, Sgk2, Slc11a1,
Slc16a7, Slc3a1, Slc4a5, Slfn8, Snca, Sostdc1, Sowaha, Srsf11, Srsf12, Stap1, Strc, Syt16, Taf3, Tbx4, Tctn2, Tef, Thnsl2, Tle2, Tmem245, Tmod4, Tnfaip6, Tnik, Tnnc2, Tnni2, Tnnt3,
Trim66, Tshz3, Tspan2, Ttr, Ucn3, Usf3, Vamp8, Vwa3b, Wdr64, Wdr86, Xlr4c, Zc3h7b, Zcchc3, Zer1, Zfp2, Zfp317, Zfp469, Zfp65, Zfp658, Zfp935

Study: GSE19534
